PDGFRB_knockdown_114_GSE27869
Homo sapiens, Enrichr library Kinase Perturbations from GEO

Study: GSE27869
Set type: genes differentially expressed after knockdown, knockout, mutation or overexpression of the named gene
Resource: http://www.ncbi.nlm.nih.gov/geo/

Up-regulated or higher (300):
AASS, ABCB6, ABHD17C, ACAD9, ACADSB, ACHE, ACOT8, ADO, AEBP1, AGTPBP1, AKAP8, ALDH16A1, ALDH1L1, ANKRD54, AOPEP, AP5M1, APMAP, APRT, ATMIN, ATP1A1, ATP5F1A, AZI2, AZIN2, BAG6, BCL6,
BEST2, BSDC1, C19orf12, C7orf25, CALU, CBFA2T2, CCDC9B, CCNJL, CCPG1, CD276, CENPN, CHD6, CKM, CLPP, CMC2, CMTM7, CNPY2, CNTN3, CNTRL, COMMD5, COPS7A, CPXM2, CRADD, CREM, CSNK1E,
CSTF3, CTDSPL, CTSL, CTSV, CUL7, CYSTM1, CYTH1, DAGLA, DCAF8, DCP1A, DDRGK1, DDX31, DDX55, DFFB, DHRS7, DNAJC1, DPY19L1, DPY19L2P2, DRG1, DUS1L, DYNLRB1, DYRK1A, ECM2, EDNRB, EEF1AKMT3,
EGLN1, EIF5B, EMC3, EPC1, ESS2, EXOC4, FABP3, FAM114A2, FAM222B, FAM81A, FAS, FBXL6, FBXO10, FEV, FH, FOXN3, FUBP1, FXN, GABPB1-IT1, GATC, GDF1, GFOD2, GK, GLE1, GON7,
GOPC, GPR107, GRHPR, GSR, GSTM3, GTF2B, GTF3A, HACE1, HAUS1, HEBP1, HILPDA, HIPK2, HMGB2, HOXA2, HSPA2, IDH3G, IFNAR1, IKBKG, INPP4B, INTS7, ITM2B, KATNAL1, KIF3C, KLF3, KLHL3,
LIG1, LINC00938, LNX2, LOC100507577, LRRC41, LRRC59, LSMEM1, LYPLAL1, LYSET, MAFG, MAGED2, MANBAL, MAPKAP1, MAT2B, MED15, METTL17, MICU2, MIR31HG, MOB4, MPI, MRC2, MRPL13, MTCH2, MTRF1L, MYLK,
MYRIP, NAE1, NAT9, NCOR1, NDEL1, NDFIP1, NDRG3, NDUFA6, NDUFA7, NDUFAF3, NDUFB4, NDUFS2, NDUFS5, NIBAN1, NLGN4Y, NSMAF, NUDT2, NUDT21, OTULIN, PAICS, PALS1, PARVG, PCBP1, PCM1, PEBP1,
PFDN1, PGAP1, PGM1, PHC3, PHKB, PHRF1, PHYKPL, PKNOX2, PLEKHF1, PLPP6, PLSCR1, PNKP, POFUT1, POLA1, PPIL3, PPP2R5C, PRKCD, PRKX, PSMB1, PSMD11, PTCD3, QRSL1, RAB14, RAB22A, RAB31,
RAP1A, RAP1B, RBM45, RBM48, RBMX2, RDH13, RECQL5, RER1, REXO2, RFT1, RIC8A, RIPK2, RMDN2, RNF130, RORA, RPL13P5, RPL15, RPS16, RPS24, RPUSD4, RRM2B, RSBN1, RSL24D1, RTN3, RUFY1,
RWDD2A, SEC62, SERTAD2, SETD2, SFT2D3, SGSH, SLC23A2, SLC9A8, SLTM, SLU7, SMAD2, SNRPA1, SNX9, SOX8, SPACA6, SPAG7, SPECC1L, SPIN1, SQSTM1, SRP72, SSNA1, SSU72, STARD10, STARD9, STIM1,
SYNGR1, SYPL1, TAF6L, TBC1D15, TBC1D16, TERF2IP, THADA, THOC7, TINF2, TMEM126B, TMEM14B, TMEM175, TMEM186, TNKS, TRAPPC2L, TRIM4, TRIOBP, TSKS, TSLIG3A, TSNAX, TTC17, TUT1, UBAP2, UBAP2L, UBE2F,
UBE2L3, UBL3, UQCRC1, USP4, UXS1, VBP1, VEGFB, VIM, VPS13C, VTI1B, WDFY1, WDR26, XPR1, YTHDF2, YWHAQ, ZBED8, ZBTB46-AS1, ZC3H15, ZMYND8, ZNF112, ZNF134, ZNF480, ZNF586, ZNF622, ZXDB

Down-regulated or lower (300):
FAM135A, NKIRAS2, PPP2R2D, POP1, SDF2L1, MYO10, MRGBP, AGK, MYO19, POLR3B, TMEM50B, VAPB, PNRC2, RHBDD1, UBE2O, NYNRIN, RESF1, AXL, UBE2D1, DENR, SNRPD2, OXCT2, GBF1, VCF1, HEATR5B,
TOMM22, DCTD, NDN, INTS3, RNF20, RITA1, LAMTOR3, CUL5, MGAT2, MIB1, COX11, AMD1, MIS12, SP4, HSBP1, C11ORF48, LMAN2L, EI24, FIRRM, CERS6, SMAD5, DGAT1, TBC1D5, RAC1, MED17,
FYN, BABAM1, TIGAR, FUT4, SNW1, CCDC28A, CHEK1, KCND1, SLC25A13, ARL3, PDLIM3, TMEM41B, INIP, DNAJC3, ZWINT, HSPA14, DET1, MUL1, TM9SF4, MKNK1, ASNS, MORC2, XPO5, FEM1B, PRICKLE1,
SRR, NT5DC1, CEP97, ACSS1, HIF1AN, CARS2, KCNA3, PSMD1, ABL2, NADK, AGO1, ACP2, ZNF821, NIPSNAP3B, PPP2R1A, UGT2B11, C8orf76, MUM1, SBNO1, RNF7, DNM1L, CLCC1, PLA2G12B, UMPS, NOC2L,
KBTBD4, RPS6KC1, ZNF672, TTC31, TRMT5, SLC25A51, MARCHF4, CRIPT, COMMD2, LRP11, OR2A9P, FERRY3, IQCE, MRFAP1, SWAP70, FGF14, ICMT, XXYLT1, TSC22D1, MKRN1, GLO1, TRIM33, ZC3H8, GTF2E1, C14orf119,
EID2, DDX19B, FASTKD1, RAB3GAP2, MAPK1IP1L, TMEM70, SLC25A38, TUBGCP4, COQ8A, RNF26, CHTOP, TXNDC12, SEMA4D, MANF, SLC12A8, TANK, DKC1, VPS26A, SLC25A42, ZEB1, YY1, SLC35G2, KDELR2, PRORP, RHOBTB1,
PAAF1, ZNF595, RMI1, TXNDC15, HNRNPA2B1, MSANTD3, INTS4, PHAX, RCL1, ADAR, THEM4, DDX47, FBXL12, SLC35A4, CPNE2, TBC1D9, MLEC, HACD1, GTF2A1, PPIAP6, SUMO1, ETV5, PLP2, EMC2, KIFBP,
UBXN7, DUSP12, TMC7, EIF1AX, NKAPD1, TAF1D, NIT1, MEST, POLA2, RABGAP1, BMAL1, FKBP3, DHX40, PAQR8, SNRPC, PECAM1, SH2B3, DHRS3, EEF2K, RPL41, BRD8, MTHFD2, KRABD4, MTF2, HTATIP2,
ASCL3, MRPS30, BMP2, ISCA2, ANKHD1, TIMM44, SLC1A5, TIMM13, PGS1, SCNM1, TMEM205, TMEM263, RIT1, SRXN1, SLC5A11, SPG7, E2F6, NXPE3, UBE2E3, TM2D2, KDM4A, SLC25A12, EIF4E2, SEC61A1, PARP11,
NOTCH2, RHOA, CTDSP1, PSMD9, KIAA1586, TMEM42, COPS8, TECPR2, GARRE1, ORAI1, COMMD9, NDUFA1, PRR7, OR7G3, MED29, CALB1, MAN1A2, USE1, SNX24, TLK2, ZMPSTE24, BMP6, REC8, NUCKS1, COX15,
SLC20A1, SLC35B1, RBM7, ZBTB47, VTA1, FEN1, PIN4, SLCO3A1, NECTIN1, WDR45, RARS1, CZIB, TGS1, LSM1, HSDL1, PPP2R5A, GGCT, LOC100131510, MON1A, RAPH1, ITGB1, DRC9, TMEM184B, ESM1, AK4,
SLC43A3, TOMM20, MICB, SLC9A1, CPNE8, COP1, DDX50, EZR, TUBD1, TRIAP1, PAF1, SETD7, UBE2R2, POPDC3, CEP135, MRPL48, PER1, ALG6, ZNF462, RABL3, ITGB1BP1, TMEM14A, ERP29, TEX2, GTPBP8
